# ROCK1 INHIBITION MOUSE GSE25829 SAMPLE 491

Organism: Mus musculus
Source: KEA3, kinase perturbations GEO library
Content: genes that change after a single kinase is perturbed (GEO study)

Genes (379):
Cfap299, Pclaf, Armh4, Tedc1, Cfap20dc, Smim48, Coxfa4l3, Aard, Abitram, Acad12, Acta2, Actb, Actg1, Adam9, Adamtsl4, Adgra1, Adra2a, Agrn, Aif1, Akap14, Aldh3b1, Anln, Anxa3, Apobec1, Apobr,
Arhgap23, Arhgap29, As3mt, Asah2, Atat1, Aurka, Axl, B4galt3, Bace1, Bbs9, Bcan, Bdh2, Bgn, Birc5, Bmal1, Bok, Brip1, Btbd6, C3, Calhm5, Capsl, Casp8, Castor1, Cavin3, Ccnb1,
Ccne2, Cd276, Cd82, Cd99l2, Cdc20, Cdca2, Cdca3, Cdca8, Cdt1, Cenpa, Cenph, Cenpn, Cep55, Cfap263, Cfap52, Cfap69, Chac1, Chaf1a, Chaf1b, Chrd, Chrnb1, Chst1, Chst3, Cib2, Cimap3,
Clspn, Cmpk2, Cnn2, Col16a1, Col26a1, Coq8b, Csf1, Csrnp1, Csrp2, Cstf2, Ctf1, Cx3cl1, Cyp4f14, Daw1, Dennd3, Dera, Diaph3, Dlgap5, Dlk1, Dnaaf3, Dnajb13, Dnali1, Dnmt1, Dpp8, Drc3,
Dusp28, Dynlrb2, E2f1, Ednra, Eeig1, Efemp2, Egr1, Egr2, Elmo3, Enkur, Entpd4, Esco2, Ets2, Eva1b, Fabp3, Fadd, Fam111a, Fam117a, Fam131a, Fam167a, Fam216b, Fam221a, Fbxo16, Fhit, Fignl1,
Fkbp14, Folr1, Fstl1, Gal3st1, Gamt, Garnl3, Gba1, Glb1, Gper1, Gpr137, Gpr34, Gprasp1, Gpx7, Grhpr, Gria1, Gstt1, Gstt3, Gusb, H2ac15, H2ac7, H2ax, Hacd4, Hap1, Hbegf, Hdc,
Hdhd3, H2ac10, H2ac22, HIST1H2AP, Hjurp, Hmgb2, Hmgn2, Hspa2, Hspb6, Htra1, Ifi27l2a, Igsf9, Il13ra1, Il18, Insig1, Iqce, Iqgap2, Irgm2, Itgb4, Itih3, Itpr1, Jmjd8, Kcnab2, Kcnb1, Kdm6b,
Kif22, Kif23, Kif2c, Kndc1, Lbp, Lbr, Lcat, Leng9, Lgals1, Lgi3, Lix1, Lmod1, Lox, Lratd1, Lrrc23, Luzp2, Lynx1, Mad2l1, Maged2, Mansc1, Mcm10, Mcm2, Mcm3, Mcm4, Mcm5,
Mcm6, Mcm7, Mdh1b, Mipep, Mmd2, Mmp14, Mmp17, Mnmip1, Mns1, Morn5, Mrpl17, Msrb2, Mycbpap, Myh10, Myl4, Myl6, Nabp1, Nat14, Ncam1, Ncan, Ncaph, Nek5, Nod1, Nrm, Nsdhl,
Nsg2, Nsmf, Nsun4, Ntn3, Nudt18, Nup210, Nupr1, Nusap1, Oasl2, Olfml3, P2ry13, Pam, Parp3, Pbk, Pbp2, Pbxip1, Pcolce, Pdgfrl, Pgm2, Phgdh, Phkg1, Plaat1, Plekha4, Plekhb1, Plin4,
Plk1, Plod3, Plp1, Plpp5, Pold1, Prc1, Prcp, Prepl, Primpol, Pstpip1, Ptges3l, Ptprs, Pts, Pxylp1, Qpct, Rab27a, Rab3d, Rad54b, Rad54l, Rarres2, Rasl2-9, Rbl1, Rbm4b, Rbmx, Rdh5,
Rec8, Rfc5, Rflna, Rgs6, Rin1, Ripply1, Rln1, Rnft2, Rpl22l1, Rrm2, Rsad2, Rsph1, Rtl6, Rufy3, Samd14, Samd9l, Sat2, Scara3, Scarf2, Scg2, Selenop, Sema3b, Sema3f, Sema4b, Serpinf1,
Sfxn5, Sgms1, Shisa4, Ska3, Skil, Slamf9, Slc15a2, Slc16a4, Slc25a10, Slc25a18, Slc2a4, Slc2a6, Slc35a2, Slc38a10, Slc39a11, Slc39a12, Slc6a15, Slc6a17, Slc7a4, Smarca1, Smoc1, Sntg2, Soat1, Socs2, Spag6,
Spsb4, Srf, Srsf2, St6galnac2, Sulf1, Sult1a1, Sv2a, Tagln, Tcaf2, Tceal3, Tceal5, Tceal6, Tekt1, Tgm2, Thy1, Timp1, Tk1, Tlcd1, Tlcd5, Tlr2, Tm7sf2, Tmem117, Tmem150a, Tmem198b, Tmem253,
Tmem254, Tmem42, Tnfrsf12a, Top2a, Tpgs2, Tpm1, Tpm2, Tpx2, Traf1, Trim30a, Tspyl3, Tubb6, Txnip, Tyms-ps, Uaca, Uap1l1, Uba7, Uhrf1, Usp18, Vit, Vstm4, Wbp1, Wdr6, Wfdc1, Xlr4a,
Kbtbd6, Zcchc12, Zfp185, Zhx3
